# Ceritinib

Organism: Homo sapiens
Source: Harmonizome dataset DeepCoverMOA Drug Mechanisms of Action
Set type: drug perturbation
Association: gene-small molecule associations by differential expression of gene following small molecule perturbation
Measurement: protein expression by mass spectrometry

A member of the class of aminopyrimidines that is 2,6-diamino-5-chloropyrimidine in which the amino groups at positions 2 and 6 are respectively carrying 2-methoxy-4-(piperidin-4-yl)-5-methylphenyl and 2-(isopropylsulfonylamino)phenyl substituents. Used for the treatment of ALK-positive metastatic non-small cell lung cancer. (Chemical Entities of Biological Interest Ontology, CHEBI_78432)

High expression (99):
SRD5A3, SSPOP, SUGCT, TNKS2, FGB, CAVIN2, IFITM3, FN1, DCHS1, INPP5J, KAT6B, SCD, SRR, JUND, CPEB3, SEC22A, GPR180, SMAD5, EEF2KMT, AADAT, PDCD4, DUSP6, STMN2, SBNO2, SOWAHC,
OPTN, CDC42, STMN1, TRIM23, SEZ6L2, RBL2, HECA, ELFN1, FGD1, LYPLA1, RNF13, GSTA1, PPIC, STAB1, TMEM135, PTTG1IP, MSRB2, TGFB1I1, PABIR2, PRAF2, FGD4, DUSP22, TM7SF2, TTPA, COQ8A,
H1-10, ADGRF1, ALDH6A1, TTN, PCMTD2, PBXIP1, SQLE, IDI1, DMGDH, AAMDC, TRERF1, GRB7, SCNN1A, CD109, HMGCR, MSMO1, ABCA3, ABTB1, TMEM128, MT2A, LIFR, IFT140, RHBDD1, CLDN3, NEBL,
LTBP4, PDP2, NOVA2, E2F2, BBS9, PET100, RTN2, KITLG, JRKL, IRS2, ELOVL6, HOMEZ, APOBEC3F, MAU2, ZNF362, WNT16, TXNRD3, PPL, NR4A2, HIBADH, CBR3, RTN4R, PSMB9, CTHRC1

Low expression (100):
PER2 KMT2B SPAG17 NR4A1 CHST3 MCOLN1 ASAH1 CYP1A1 ABCA13 ZNF483 ZNF175 SYN2 IGFN1 POF1B TRIM35 CCNB1 AKAP6 TNFSF9 TOR1AIP2 MDM2 PIP ZC3H12C PPP1R15A PLK1 DLGAP5
SBSN KIF2C TP53 AURKA UBE2S DNAH2 HSBP1 TNFRSF10D BUB1 SHCBP1 RPL26 STC2 CCNB2 RNF168 KPNA2 PARP8 CETN1 GTSE1 SMTN CENPE BIRC5 SNAI1 MED22 CDC20 DUS4L
TOP2A AZGP1 SESN2 SMOX TESC LTN1 LRRFIP1 HIF1A HMMR TGOLN2 DIXDC1 SASS6 HAUS7 OSGIN1 CDKN1A DOHH SMPD1 SPDL1 KIF20A ANLN RGN CLN3 THAP3 RNF181 SGO2
NECTIN3 DDIT4 BCL2L12 YRDC HTD2 IPPK LYSMD3 CDCA2 GID8 ZNHIT3 CKAP2 TIGAR SLC7A5 SLC7A6 FTL SLC3A2 CLN5 KIF23 PRC1 AREG UROC1 ARHGEF19 SIAH1 AURKB FTH1

Link: https://pubchem.ncbi.nlm.nih.gov/compound/57379345
